# C1S

Organism: Homo sapiens
Source: Harmonizome dataset LINCS L1000 CMAP CRISPR Knockout Consensus Signatures
Set type: gene perturbation
Association: gene-gene associations by differential expression of gene A following perturbation of gene B
Measurement: gene expression by L1000 assay

complement component 1, s subcomponent. This gene encodes a serine protease, which is a major constituent of the human complement subcomponent C1. C1s associates with two other complement components C1r and C1q in order to yield the first component of the serum complement system. Defects in this gene are the cause of selective C1s deficiency. [provided by RefSeq, Mar 2009] (NCBI Entrez Gene Database, 716)

Increased expression (249):
LTF, S100A9, KRT15, LCN2, KRT14, KRT5, PI3, CXCL8, S100A8, XIC, S100P, BHLHE41, TCN1, TACSTD2, KLK10, TRIM29, KRT13, EMP1, SPRR3, CSTA, CCN2, IL1RN, SLPI, BAMBI, PITX3,
S100A7, FIS1, STC2, RGCC, SPRR2B, CXCL5, BCL2A1, CEACAM8, BPI, GABRP, S100A12, ANXA1, SERPINB2, MUC5B, ATF3, HSPA1A, RCAN1, CEMIP, FAM171A1, PLAUR, CXCL1, KRT19, SERPINB1, RHCG, FOSL2,
SPRR1A, FXYD3, TXLNA, MMP7, RRAGD, COG7, PALLD, KRT6A, AOC1, MAL, SPRR1B, PRKCA, BBOX1, PTN, MME, PCOLCE2, IKBKE, AREG, AKAP12, SERPINB5, ROBO1, ZFP36L2, ALOX5AP, DSP, HTRA1,
PKP1, CST7, ETHE1, LRRN3, MMP8, CRISP3, TM4SF1, DEFA4, CRABP2, ZNF185, TARP, TFF1, DSG3, KLK11, KRT6B, MYB, PADI2, SCGB2A2, SRGN, CA12, LYPD3, S100A2, PDZK1IP1, H2AC6, SFN,
KRT16, THBS1, ECM1, IRS2, CALB1, IGFBP4, CRNN, MAFF, CLIC3, NEBL, IL1B, CHI3L1, SLC7A11, CSRP2, FABP5, CHD7, LY6D, CRELD2, EHF, ASNS, CHAC1, DACH1, TP53I3, IRF6, TRIM16,
ALDH3B1, COG5, NTRK2, FAM107A, CAPG, INHBA, AKT3, SLC5A6, TRIP6, ITGAM, ELF3, WIPI1, C5AR1, ID4, DNAJB9, PGD, GALNT1, FCGBP, CEACAM1, BPGM, ZC3H12A, HMGA1, CLDN7, ALDH5A1, TNIP1,
GMPR, AUTS2, CEACAM6, GADD45A, CTSZ, GRAMD2B, OPTN, DIPK1A, MARCHF8, MS4A3, DNAJB1, RELB, LXN, KLK6, COL6A3, ASXL2, PIM1, GPRC5A, OLFM4, KRT17, NR4A3, TNNT1, JAK1, ABHD4, SCEL,
CAST, PLAU, ABLIM1, MMP12, LAMC2, CLCA4, PAMR1, RALA, POU4F1, ZBED2, JAG1, OGFRL1, ACTN1, FPR1, GALNT3, AK1, CNOT4, SULF1, ANXA3, CA8, RRAS, IFRD1, CAMP, NEDD9, CIAO3,
MED22, DOK5, CHGB, CXCL3, SELL, PERP, H2BC5, HBD, SLC7A1, STEAP1, CEBPG, STX8, FERMT1, RTN2, SLC14A1, FGFBP1, GJA1, CD59, MMP9, MSLN, NFIL3, SARS1, UPP1, JMJD6, ZNF331,
NCF2, CEACAM7, SELENBP1, PPP1R13L, SERPINB8, GPX1, EPS8L1, YPEL5, KLK13, CRCT1, MNAT1, TENM4, STK38, TMPRSS11E, MMP19, NCF4, ASS1, BASP1, PEG10, SIRT3, GLIPR1, TPST2, ACOX1, NAMPT

Decreased expression (250):
DNAJA3, RPS4Y1, LSM5, NUDT9, REEP1, CXCL14, HS2ST1, SLC3A1, TMSB15A, TMT1A, CXCL9, BCHE, HSD17B2, NID1, CCL19, CD36, SNX10, PROM1, APOA1, DCLK1, RAPGEF5, GNA11, AKR1C1, CHN2, DEGS1,
SSBP2, GSTT1, PLOD2, IMPA2, HELLS, APOB, TOX3, LYZ, ANKRD10, CRIP2, CA2, CYP2B6, ADGRG6, SEPTIN10, C4BPA, MGP, CADM1, MPZL2, FGF13, PRDX2, ITPRID2, SPINK2, CST3, CASP2, AKR1C2,
FAM13A, LIMCH1, NRGN, SPARCL1, NVL, DMD, REV1, TDO2, ADGRF5, UGT2A3, SFTPC, LY6E, RTN1, PLA2G2A, APOA2, TIMP1, FGL2, C7, SECTM1, CLEC2B, GPC3, RBPMS, APLP2, BAD, SPRED2,
ADCY9, TXNIP, KDM5D, SERPIND1, GNAO1, SLC20A1, AOC3, LAMP5, ARHGAP29, CP, EPCAM, ATP5ME, SDF4, ABCA8, MT1M, FZD5, TMEM165, COL15A1, NPY1R, TFPI, ABCG1, CFH, SLC37A4, NPTX2, P4HB,
HNRNPL, ARL5A, LGR4, SPRY4, HABP2, SH3BGRL, LMO3, ENPEP, SLIT2, ZNF160, SELENOP, FABP1, KCND3, FBXO11, ITGA7, FOXF1, NMU, MT1E, PRR11, MTUS1, UGT2B15, SUB1, OSMR, TGFBI, FZD6,
SPRY1, BST2, CTSH, HAUS2, LAMA4, APOC3, SERPINA7, MCAM, LDOC1, PDLIM3, HNRNPA3, PHTF2, DHFR, NPM3, PRKCZ, PDPK1, CBX3, ITPR3, MBL2, ATP5F1D, ADAMTSL3, CREBZF, LMO2, CAMKK2, FRZB,
CPM, CPB1, ZNF721, SCRG1, CTBP1, SCAF4, KLHL23, YTHDC2, FAM120A, AHSG, PLAAT4, ABHD3, RXRA, SPTSSA, RUFY3, GANAB, RGS5, KCNS3, COL4A2, MGRN1, ECI1, FLRT3, GNG10, KCNK3, FRY,
CPE, CCP110, SELENOW, SLC29A1, CPT1A, EGLN3, PSMD11, SYBU, VWA1, MZT2A, MELK, AMIGO2, KRT2, FBXW12, TNS3, ERBB3, SLCO3A1, SCAND1, CPVL, TSPAN12, GET1, ABHD17A, MAP3K7CL, CILP, SLBP,
EDRF1, PBLD, CALCA, RAB20, FKBP1B, FMO5, PCLAF, RCAN2, NAAA, MGST2, HMGN5, PIEZO2, NLGN4X, MTTP, NR0B2, FGG, ETV5, SFTPD, APOD, COL3A1, SLC25A6, PCGF3, DMBT1, HNRNPR, ADH1B,
EIF5A, MYH11, PLPP1, PTP4A3, TIA1, CDCA4, COL6A2, HMGB3, COX6C, RAD21, AGPAT5, PLK1, RPA3, DAPK1, CDS1, TLE5, NETO2, RNH1, PLN, WWP1, NOTCH2NLA, E2F8, H2AX, TSPAN13, MAOA

Link: https://ncbi.nlm.nih.gov/gene/716
